Gene list: LJP009 HT29 24H-PD-0325901-10
Species: Homo sapiens
Database: Enrichr library LINCS L1000 Chem Pert
Set type: genes differentially expressed after treatment with a drug or compound
Resource: https://clue.io/

Up-regulated or higher (121):
FXYD3, AGR2, PEG3, WASHC3, MAF, FARP1, SOSTDC1, HCP5, SGK1, TCFL5, SLC26A2, IFI6, NPC2, BCAS1, FUCA1, VWA5A, CEACAM6, OPTN, BEX1, SH3BGRL, SNHG32, MVP, PIK3R3, AOC1, FOXO3,
CAPG, NBPF10, ANO10, SCAND1, H2AC6, ANKRD10, CCNG2, SELENOP, TSC22D3, DEFB1, SOX4, VPS13B, UCP2, ISG15, FOXO4, SLC35E2B, CDKN1C, PBLD, NEU1, TOX3, NEAT1, PBXIP1, ITFG1, H2AC25, H1-2,
PDZK1IP1, TMEM59, CYBA, KLHL24, CFB, NUPR1, MYB, SATB2, TMSB15A, H4C11, SAT1, TOB1, TPP1, TST, QPRT, ROBO1, PHYH, SLC46A3, AAMDC, DDAH2, MXI1, CBLB, HSPB1, ITM2C, YPEL5,
SEMA5A, TUBA1A, CERS6, VAT1, ADD3, H2BC5, CEBPA, SIX1, SESN1, CEACAM5, ERBB2, NRIP1, CYFIP2, BASP1, PIK3IP1, TFF3, COL9A3, EPHX1, TSPAN1, CPD, MAGED2, RETREG1, IFI27, SLPI, MAN1C1,
HSD17B11, DUSP10, GSN, DNAJC12, WFDC2, LCN2, SLC44A4, WDTC1, ERBB3, RALGDS, PSMB8, PLPP3, WWOX, CTSA, IDH1, AMACR, TMPRSS4, HMOX1, ZNF91, TNFSF10, ATP9A

Down-regulated or lower (106):
HOPX, EREG, NFIB, IER3, SLC16A1, LTF, CD320, DTL, IGF2BP3, CDK2AP1, DDX21, MCM4, FST, MYC, PNP, HSPB8, CDK1, GINS2, SRM, SCGB2A2, HPRT1, POLE2, AGPAT5, SLC43A3, RFC3,
SLBP, ADH1B, SRSF2, NOP16, ANXA1, DIPK1A, NR2F1, MCM10, SLC5A6, POLR1G, POLR3G, TYMS, TAGLN2, NOLC1, RAN, MTCL1, ELOVL6, PCNA, DKC1, SLC7A11, PHLDA1, FABP5, PARP2, DKK1, SCGB1D2,
ITGB5, FOSL1, HSP90AA1, CCDC86, WARS1, CCNA2, NME1, ENO1, CKS1B, AMD1, DPH2, DPT, ABCE1, RIOX2, TRIP13, KCTD12, DUSP6, PYCR1, FEN1, CSRP1, AK4, NPM1, KPNA2, MCM5, TNFRSF12A,
PAICS, PHLDA2, LCK, MTHFD2, HSPD1, MELK, MCM6, MCM3, ODC1, CDC6, SFN, MCUB, FKBP11, EFEMP1, SNRPB, C1QBP, BIRC5, SERPING1, MRTO4, UPP1, BOP1, GRWD1, EIF1AX, EDNRB, FXYD5,
CENPU, SOX9, PUS7, CHEK1, INPP1, ADAM9
